Docetaxel (Trihydrate)_SW 900
Homo sapiens, Harmonizome dataset Tahoe Therapeutics Tahoe 100M Perturbation Atlas

Docetaxel (Trihydrate) perturbation in SW 900 cell line (Tahoe Therapeutics)

Set type: drug perturbation
Association: gene-drug perturbation associations by differential expression of gene following drug perturbation
Measurement: gene expression by RNA-seq

Increased expression (100):
- PTMA (prothymosin alpha)
- HSP90AA1 (heat shock protein 90 alpha family class A member 1)
- NPM1 (nucleophosmin 1)
- STC2 (stanniocalcin 2)
- CENPF (centromere protein F)
- MKI67 (marker of proliferation Ki-67)
- ASPM (assembly factor for spindle microtubules)
- RPS6 (ribosomal protein S6)
- CALM2 (calmodulin 2)
- HDGF (heparin binding growth factor)
- NUCKS1 (nuclear casein kinase and cyclin dependent kinase substrate 1)
- SRRM2 (serine/arginine repetitive matrix 2)
- HSP90AB1 (heat shock protein 90 alpha family class B member 1)
- TPT1 (tumor protein, translationally-controlled 1)
- DNAJC5 (DnaJ heat shock protein family (Hsp40) member C5)
- TOP2A (DNA topoisomerase II alpha)
- RPL37A (ribosomal protein L37a)
- TMSB10 (thymosin beta 10)
- CKAP2 (cytoskeleton associated protein 2)
- RPS27A (ribosomal protein S27a)
- CALR (calreticulin)
- RPS3 (ribosomal protein S3)
- TPM3 (tropomyosin 3)
- HMGB3 (high mobility group box 3)
- HMMR (hyaluronan mediated motility receptor)
- RPLP2 (ribosomal protein lateral stalk subunit P2)
- RPL21 (ribosomal protein L21)
- RPS12 (ribosomal protein S12)
- RPS17 (ribosomal protein S17)
- CBX3 (chromobox 3)
- EIF5B (eukaryotic translation initiation factor 5B)
- TPX2 (TPX2 microtubule nucleation factor)
- RPL19 (ribosomal protein L19)
- VIM (vimentin)
- EIF5 (eukaryotic translation initiation factor 5)
- RPL31 (ribosomal protein L31)
- SPDL1 (spindle apparatus coiled-coil protein 1)
- H2AZ1 (H2A.Z variant histone 1)
- HSPA8 (heat shock protein family A (Hsp70) member 8)
- PDCD5 (programmed cell death 5)
- TUBB4B (tubulin beta 4B class IVb)
- TUBA1C (tubulin alpha 1c)
- RPS27 (ribosomal protein S27)
- TUBA1B (tubulin alpha 1b)
- SERPINE2 (serpin family E member 2)
- PSMA7 (proteasome 20S subunit alpha 7)
- FLNA (filamin A)
- CCDC88A (coiled-coil and HOOK domain protein 88A)
- SERPINE1 (serpin family E member 1)
- CENPE (centromere protein E)
- KIF14 (kinesin family member 14)
- ANP32B (acidic nuclear phosphoprotein 32 family member B)
- ANP32E (acidic nuclear phosphoprotein 32 family member E)
- SMC4 (structural maintenance of chromosomes 4)
- P4HA1 (prolyl 4-hydroxylase subunit alpha 1)
- RPS8 (ribosomal protein S8)
- SET (SET nuclear proto-oncogene)
- IGFBP3 (insulin like growth factor binding protein 3)
- RPS19 (ribosomal protein S19)
- SGO2 (shugoshin 2)
- LMO7 (LIM domain 7)
- IFI27 (interferon alpha inducible protein 27)
- HERC4 (HECT and RLD domain containing E3 ubiquitin protein ligase 4)
- CKAP2L (cytoskeleton associated protein 2L)
- RACK1 (receptor for activated C kinase 1)
- TNFAIP2 (TNF alpha induced protein 2)
- INTS6 (integrator complex subunit 6)
- FOSL1 (FOS like 1, AP-1 transcription factor subunit)
- RPL5 (ribosomal protein L5)
- PRR11 (proline rich 11)
- SRSF3 (serine and arginine rich splicing factor 3)
- RPL11 (ribosomal protein L11)
- EEF2 (eukaryotic translation elongation factor 2)
- RPL23 (ribosomal protein L23)
- HNRNPA1 (heterogeneous nuclear ribonucleoprotein A1)
- RPL3 (ribosomal protein L3)
- DNAJA1 (DnaJ heat shock protein family (Hsp40) member A1)
- CCNB1 (cyclin B1)
- SPTBN1 (spectrin beta, non-erythrocytic 1)
- BNIP3L (BCL2 interacting protein 3 like)
- KTN1 (kinectin 1)
- MRPS6 (mitochondrial ribosomal protein S6)
- NFE2L1 (NFE2 like bZIP transcription factor 1)
- ENO2 (enolase 2)
- PDAP1 (PDGFA associated protein 1)
- RPS26 (ribosomal protein S26)
- SUPT16H (SPT16 homolog, facilitates chromatin remodeling subunit)
- SCLT1 (sodium channel and clathrin linker 1)
- RPS25 (ribosomal protein S25)
- CXCL1 (C-X-C motif chemokine ligand 1)
- BAZ1A (bromodomain adjacent to zinc finger domain 1A)
- EIF2S2 (eukaryotic translation initiation factor 2 subunit beta)
- RPL38 (ribosomal protein L38)
- RPL36 (ribosomal protein L36)
- BAZ1B (bromodomain adjacent to zinc finger domain 1B)
- UBC (ubiquitin C)
- HMGN2 (high mobility group nucleosomal binding domain 2)
- ARHGAP11A (Rho GTPase activating protein 11A)
- CHD3 (chromodomain helicase DNA binding protein 3)
- CCT5 (chaperonin containing TCP1 subunit 5)

Decreased expression (100):
- PTGS2 (prostaglandin-endoperoxide synthase 2)
- GAPDH (glyceraldehyde-3-phosphate dehydrogenase)
- FN1 (fibronectin 1)
- EXT1 (exostosin glycosyltransferase 1)
- CYP1B1 (cytochrome P450 family 1 subfamily B member 1)
- NAMPT (nicotinamide phosphoribosyltransferase)
- GLIS3 (GLIS family zinc finger 3)
- FNDC3B (fibronectin type III domain containing 3B)
- ITGA1 (integrin subunit alpha 1)
- SQSTM1 (sequestosome 1)
- HSPA5 (heat shock protein family A (Hsp70) member 5)
- ASPH (aspartate beta-hydroxylase)
- VCL (vinculin)
- ITGA2 (integrin subunit alpha 2)
- HIF1A (hypoxia inducible factor 1 subunit alpha)
- TRIO (trio Rho guanine nucleotide exchange factor)
- EFNA5 (ephrin A5)
- NRP1 (neuropilin 1)
- ERO1A (endoplasmic reticulum oxidoreductase 1 alpha)
- NRG1 (neuregulin 1)
- AHR (aryl hydrocarbon receptor)
- TMEM156 (transmembrane protein 156)
- OSMR (oncostatin M receptor)
- HMGA2 (high mobility group AT-hook 2)
- SMAD3 (SMAD family member 3)
- FTH1 (ferritin heavy chain 1)
- MCTP2 (multiple C2 and transmembrane domain containing 2)
- NDRG1 (N-myc downstream regulated 1)
- NRIP1 (nuclear receptor interacting protein 1)
- ABCA1 (ATP binding cassette subfamily A member 1)
- RICTOR (RPTOR independent companion of MTOR complex 2)
- RBPJ (recombination signal binding protein for immunoglobulin kappa J region)
- RBM39 (RNA binding motif protein 39)
- SYT1 (synaptotagmin 1)
- TBC1D8 (TBC1 domain family member 8)
- DCBLD2 (discoidin, CUB and LCCL domain containing 2)
- TPR (translocated promoter region, nuclear basket protein)
- ACTN4 (actinin alpha 4)
- CANX (calnexin)
- SEC31A (SEC31 homolog A, COPII component)
- FNBP1 (formin binding protein 1)
- ATP2B1 (ATPase plasma membrane Ca2+ transporting 1)
- B4GALT5 (beta-1,4-galactosyltransferase 5)
- PELO (pelota mRNA surveillance and ribosome rescue factor)
- TAS2R14 (taste 2 receptor member 14)
- ETV6 (ETS variant transcription factor 6)
- SMYD3 (SET and MYND domain containing 3)
- RUNX2 (RUNX family transcription factor 2)
- NPAS2 (neuronal PAS domain protein 2)
- CD109 (CD109 molecule)
- CDC73 (cell division cycle 73)
- GPCPD1 (glycerophosphocholine phosphodiesterase 1)
- ARID4B (AT-rich interaction domain 4B)
- LOC112694756 (uncharaterized LOC112694756)
- EREG (epiregulin)
- TFPI (tissue factor pathway inhibitor)
- FOXP1 (forkhead box P1)
- DST (dystonin)
- ETV1 (ETS variant transcription factor 1)
- COPA (coat protein complex I subunit alpha)
- PLOD2 (procollagen-lysine,2-oxoglutarate 5-dioxygenase 2)
- MAP4K4 (mitogen-activated protein kinase kinase kinase kinase 4)
- ANKRD28 (ankyrin repeat domain 28)
- NHS (NHS actin remodeling regulator)
- MARCHF6 (membrane associated ring-CH-type finger 6)
- OGA (O-GlcNAcase)
- SPRED2 (sprouty related EVH1 domain containing 2)
- DENND5B (DENN domain containing 5B)
- WWTR1 (WW domain containing transcription regulator 1)
- RAB1A (RAB1A, member RAS oncogene family)
- CD44 (CD44 molecule (IN blood group))
- ELL2 (elongation factor for RNA polymerase II 2)
- NCOA7 (nuclear receptor coactivator 7)
- SPAG9 (sperm associated antigen 9)
- PTK2 (protein tyrosine kinase 2)
- EPS8 (EGFR pathway substrate 8, signaling adaptor)
- RAB31 (RAB31, member RAS oncogene family)
- ABL2 (ABL proto-oncogene 2, non-receptor tyrosine kinase)
- NEK7 (NIMA related kinase 7)
- MBD5 (methyl-CpG binding domain protein 5)
- ARF1 (ARF GTPase 1)
- CTNND1 (catenin delta 1)
- SMOX (spermine oxidase)
- ETNK1 (ethanolamine kinase 1)
- ZNF217 (zinc finger protein 217)
- MAP3K2 (mitogen-activated protein kinase kinase kinase 2)
- ACBD3 (acyl-CoA binding domain containing 3)
- FNDC3A (fibronectin type III domain containing 3A)
- HS2ST1 (heparan sulfate 2-O-sulfotransferase 1)
- NFE2L2 (NFE2 like bZIP transcription factor 2)
- UBR5 (ubiquitin protein ligase E3 component n-recognin 5)
- FBXW11 (F-box and WD repeat domain containing 11)
- CALU (calumenin)
- KMT2C (lysine methyltransferase 2C)
- HPCAL1 (hippocalcin like 1)
- UGDH (UDP-glucose 6-dehydrogenase)
- HIPK2 (homeodomain interacting protein kinase 2)
- RRBP1 (ribosome binding protein 1)
- HLA-B (major histocompatibility complex, class I, B)
- CLTC (clathrin heavy chain)
